# CPC003 HA1E 6H-naloxone benzoylhydrazone-10.0

Organism: Homo sapiens
Source: Enrichr library LINCS L1000 Chem Pert
Set type: genes differentially expressed after treatment with a drug or compound
Resource: https://clue.io/

Up-regulated or higher (129):
RFPL2, WSB1, COX7B, ASMTL, NPDC1, SPICE1, UBR7, ZNF83, SPPL2B, NR4A1, OSBPL7, TJAP1, ATXN10, KIF22, ITCH, HTR3A, ZNF821, SLC38A7, IMPG1, CLIP1, PAX4, TAPBPL, CACNA1I, SERPINA6, NCR1,
APMAP, ADCYAP1, ABCB6, EIF5, CCND2, HLA-DRA, COCH, WSB2, COPS7B, HTR5A, L1CAM, IFNA14, OGT, PRNP, PIP4K2A, PPP1R7, AFF1, NPEPL1, PLCE1, ACTL7A, SIGLEC8, SLC26A1, B9D1, BAG3, CEP76,
KCNS3, IGF1R, ITPR1, SYNRG, WNT7A, POU3F2, HHLA1, COX7A2, CPNE6, ENPP1, PKLR, IGFALS, RPA1, HYAL4, CASP6, BNIP3, PRKCI, APEH, ILK, CALU, ARHGEF4, P2RY13, MOG, GRWD1, ACD,
TXNRD1, INO80B, HFE, PPP1R14B, PODXL, SEC63, OPRM1, PLSCR2, CLCNKB, LAMB4, NPAT, PDE6G, IL12A, RPL31, PTMA, PLXNA1, CPD, ETF1, RNH1, DEFB1, LHCGR, MPZL1, ATP6V0A2, DOCK9, NRXN2,
FERMT2, CDC14B, IFT122, TMT1A, SNX11, OR10J1, TCF12, CYP2E1, CAPG, ABCA6, APAF1, IGKC, ENDOU, SLC29A1, IRF1, INTS9, SPINK2, RFX1, RREB1, NR4A3, TAF1A, NR4A2, REEP4, RPUSD2, EPHX2,
PCLAF, NFIB, KIF17, IFT81

Down-regulated or lower (80):
ABCC6, ABCF3, ACSBG1, ACTL8, ADCY2, AMZ2, ANKRD1, AP1M2, APC2, APOC2, ARHGAP15, ARHGDIA, BABAM2, BCL7A, BEND5, BLOC1S1, BMP2K, BPI, BRD4, BUB1B, CALCB, CALM1, CASP1, CASP2, CCDC121,
CCDC22, CCNF, CD3G, CD69, CDK19, CENPM, CIB2, CLDN14, CLPP, CORIN, CPN1, CPS1, CPS1-IT1, CREBBP, CRLF3, CSTF1, CTNND1, CYP2A7, DBR1, DEPDC1, DEPDC5, DHX29, DMXL2, DOCK2, DSG2,
DYRK1B, E2F4, EPB41L2, EPO, ETHE1, FCAR, FGFR2, GH1, GMIP, HESX1, INTS3, KDELR2, KHK, LOC400084, LSM14A, NIPSNAP1, PPP1R17, PPP2R3C, PSMD4, RASGRF1, REX1BD, RTN2, SDHB, SGCB, SLC25A14,
TNFRSF4, ZNF783, ZNHIT2, ZWINT, ZXDB
